Organism: Homo sapiens
Source: Harmonizome dataset CM4AI KOLF21J CRISPRi Gene Perturbation Atlas
Set type: gene perturbation
Association: gene-gene perturbation associations by differential expression of gene A following perturbation of gene B
Measurement: gene expression by RNA-seq

Increased expression (372):
HSD17B11, SHROOM2, SRGAP2C, TP53I11, PROK2, ZNF592, NADSYN1, APOM, PARD6A, FAM131A, LRCH4, C6orf136, NOL3, HACD1, CNTROB, EFHD1, SH3BGR, VEGFB, RBMS2, TRIB3, NEK11, KDM7A, ANKS3, KLF7, N4BP3,
MICB, SYT12, RWDD3, FIGNL1, RASSF2, ZNF500, KYNU, RETREG3, ZNF746, CFAP410, MEX3D, PKN3, FBLN2, NTF3, GATD3, SLC25A25, CLTRN, CYP3A7, TRMT10A, RAB23, FBLL1, DUSP12, TRIM45, ZNF510, MICAL1,
EOLA2, ETFRF1, CTSB, CLK1, SLC38A10, GLRA2, NETO1, TGFA, TMEM145, SOCS4, MAP3K11, WSB1, GRAMD4, AMPD2, DRAM1, ZBTB6, QSOX2, PHOSPHO2, MSRB1, TRIO, FHOD3, TMEM38B, SRPX, EMC9, SLC30A7,
SEC11C, COXFA4, GOLGA3, TTC39A, SOX8, ZNF793, RAE1, LIPT1, SEPSECS, PGAP3, SSTR2, RGL2, CA4, FA2H, BAD, ATG2A, TIPARP, FOXL2, PPARG, SENP1, SNPH, RETSAT, SFTPD, GPR75, RENBP,
LRRC2, UTP15, OGDHL, QPCTL, PKD1L2, SDR9C7, SLC4A9, PTX3, IQCC, CXXC4, PRMT9, SLC26A5, PPP1R1C, PHKG2, EFNA2, TNC, CHGB, HNRNPA1L2, HMSD, COLEC10, TINCR, NRG1, IQCJ, CYTIP, CES2,
PCDHA4, TRPC5, COL24A1, HPS6, NCKIPSD, EFNB1, TNFRSF11A, BGN, OTOF, KCNQ1, FMO2, VSIG1, SPATA21, EMILIN2, PPP2R2D, MASP2, MISO1, TMPRSS2, LPIN3, KIAA0040, BTBD8, SPACDR, CFAP68, H2BC14, MINDY4B,
ZNG1C, CHD9NB, DORIP1, SPMIP5, PLAAT5, HYCC2, TIMM29, CARMIL2, ELOC, PRXL2B, TLCD4, TEDC2, RUBCNL, PIERCE1, ATP4A, CLVS1, IQGAP3, CD44, CHPF2, DEDD2, HCN3, TGFBR3L, S1PR1, SGSM1, IL7,
PRRG2, ZSWIM8, GMEB2, SPDYE2, KLF15, SLX4, ACOT6, SLC25A14, TELO2, PIK3CD, DTX2, PDE1C, SAMD13, STARD8, NOXA1, NPIPB6, ASIC1, ZNF688, ZNF687, CSF1, ST3GAL4, CASP10, SLC9A6, ARHGEF33, OAF,
SEMA3F, C1QTNF3, C1QTNF7, TMEM41A, MTSS1, PKNOX2, ZNF552, ZCCHC18, VPS52, HOGA1, NOX4, LAPTM4A, ADORA3, C11orf98, AAMDC, CYP27C1, PCYT2, OAZ3, SCARF2, TIPE1, LRRN3, NEDD9, CRHR2, CRHR1, PHF1,
CBX7, HSD17B14, EFCAB6, AMIGO2, ACADVL, CAV3, HS3ST2, ZFP69B, ZNF473, B4GALT7, PTPN3, LMF2, SSUH2, FBXO31, SLC14A2, ZNF3, BRDT, DNAJB12, ABCG2, KLHDC9, CCDC157, BAIAP3, FOSB, NR1D1, INSL3,
ADAP1, MAP1LC3B2, SLC25A35, POMT1, EEF1A2, AGMO, TRIM3, TRMT112, ADGRL4, SLC18A2, ST7, MAP1A, SHANK3, PCSK4, ATP7A, MTM1, GPR143, ART3, PLCD1, GNMT, RNASEH2A, CCKBR, ANKMY1, ANKMY2, MOB3C,
LRRC14, SIRPA, ARTN, ARL6, EPHA7, AOAH, NID2, PEX11G, USP18, B4GALNT4, LRRC9, MORN1, RRP9, GALNS, MAST3, GRIN2C, IL6ST, DBNL, CYP26A1, ZFYVE27, GINM1, NMNAT1, GPRIN3, LGALS8, FBXL16,
VEGFC, ATAD3C, ITPRIPL1, CFAP58, ITIH5, RNF39, ETV2, SP6, LEMD1, TMEM128, NUDT14, GLIS2, WSB2, RGPD8, ZNF613, FSCN1, ZSCAN22, WDR55, ABHD14A, EHBP1L1, ZNF354B, NUDT18, LRSAM1, NECAP1, MTHFR,
PHYHIPL, F2, CPSF1, TTPA, CACNB1, RPRM, MGAT2, MGAT3, LAMP3, SLC8A3, MAPK8IP1, SEC31B, GPATCH11, LY6G5B, EPDR1, PAQR5, USHBP1, SLC24A4, SUN2, ACKR4, ACKR3, TIMP4, PSORS1C1, SLC9B2, A1CF,
ZNF311, AP4M1, TCF7, GALC, MAFG, ZNF485, NRSN2, TMEM222, SNAI1, PVALB, ASTE1, NRG2, SELENBP1, C22orf23, CHP2, COL12A1, SHISA3, ERAP1, IL17C, ARL4D, NLRP12, BABAM2

Decreased expression (233):
REV1, NUP210L, ZNRF2, ST3GAL6, STC2, SPICE1, VPS4B, GIT1, GLCE, FOXRED1, PRKAB2, SOHLH2, SPRY3, SDF4, HS3ST5, RPA2, CUL2, CWC25, UBAP1, RIC3, TAOK3, RAB21, COPG2, MYG1, SERINC2,
CXCL12, TENM1, TUNAR, H2AC6, PSMC3IP, THAP9, SUPT6H, CDA, ELMO1, RAB3IP, PKDCC, SEC22B, BBC3, C1orf174, CCNG1, EPHA6, PSMC1, RNF20, LIG1, IFT80, MAPK8IP3, HAUS3, TYK2, MFSD8, PCMTD2,
MTMR14, PRR7, GALK2, TTLL3, FANCG, HIRIP3, ZNF821, IFT38, HEXA, SACK1H, IFNGR1, YIPF3, ZBTB49, PHF20L1, MARS1, MIGA2, ZDHHC9, TIMM22, RNASEH2C, MORN4, HEXD, SLC2A4RG, TSPAN12, BRD3OS, FHL2,
ZFPL1, PDCD4, DKK3, B4GALT3, CPNE4, NOMO2, NOMO3, DAZL, ARHGAP25, TM2D2, ABCF3, PLBD2, H3C2, ZFYVE21, ZNF551, TNIP1, CAMLG, CDK17, PTK2, TPRKB, TMUB2, RTL6, ZDHHC12, HECTD2, ZNF850,
TMEM42, KMT5A, CCNL2, CHMP2B, ZNF892, TCHP, ST3GAL3, SIK2, PARVB, SYNC, TRIM36, DDX56, CXorf38, PCLO, RAP1GAP, DNAJC6, MAP3K14, ATG2B, ZNF852, GTF3C3, SPOCK1, SHISAL2B, KIRREL3, UPK3BL1, GLI4,
CAVIN4, SLCO3A1, SLF2, ZER1, PI4KB, SRGAP3, TMEM117, ABHD10, PTPRE, IWS1, BBS1, CREB3L1, SMARCA2, PLEKHO1, SPATA24, TSPAN7, PET117, RNF157, AK5, KCNQ3, ZNF224, USP45, L3MBTL1, ZDHHC17, SYK,
ARHGEF7, EGLN2, LAD1, NFS1, PWWP2A, RND2, ABCG1, RHPN1, ASAP3, SEH1L, POU5F1B, EIF4E3, ANGPTL2, ATP6V1C1, NCKAP5, PLEKHH2, SAR1A, ZBED5, CLPSL2, ZNF654, CNPY3, TRERF1, RGS17, ZNF514, RHBDD2,
MARK2, DDI2, ZBTB7C, PPP3CC, STS, TMEM255B, TCERG1, RELA, POLR3C, ZFP14, OSCAR, TCEANC2, KCNN1, EFHD2, FBXO46, ZNF844, LRRC28, LRRC8D, STRIP2, ERVK3-1, ANKRD18A, LMO3, TES, REPS2, FYRD1,
SLC16A9, EBAG9, IPCEF1, ZNF202, KITLG, GNL1, PPARD, PRMT7, PRMT8, SEC23A, BACE1, PPTC7, ARHGEF17, IRS2, STK32B, ADAMTS19, C5orf34, PPP4R4, SMCO4, EPHB4, SH3GL2, HFM1, SDK2, CREB1, CTTNBP2,
ATF4, ZNF518B, RAB2B, SMIM8, ZNF345, RNF8, NAGLU, NDUFB1

Gene list: SNAP23
synaptosomal-associated protein, 23kDa. Specificity of vesicular transport is regulated, in part, by the interaction of a vesicle-associated membrane protein termed synaptobrevin/VAMP with a target compartment membrane protein termed syntaxin. These proteins, together with SNAP25 (synaptosome-associated protein of 25 kDa), form a complex which serves as a binding site for the general membrane fusion machinery. Synaptobrevin/VAMP and syntaxin are believed to be involved in vesicular transport in most, if not all cells, while SNAP25 is present almost exclusively in the brain, suggesting that a ubiquitously expressed homolog of SNAP25 exists to facilitate transport vesicle/target membrane fusion in other tissues. The protein encoded by this gene is structurally and functionally similar to SNAP25 and binds tightly to multiple syntaxins and synaptobrevins/VAMPs. It is an essential component of the high affinity receptor for the general membrane fusion machinery and is an important regulator of transport vesicle docking and fusion. Two alternative transcript variants encoding different protein isoforms have been described for this gene. [provided by RefSeq, Jul 2008] (NCBI Entrez Gene Database, 8773)
